CPC001 VCAP 6H-milrinone-10.0
Homo sapiens, Enrichr library LINCS L1000 Chem Pert

Set type: genes differentially expressed after treatment with a drug or compound
Resource: https://clue.io/

Up-regulated or higher (14):
POLR1HASP, EXT1, ZPBP, CD44, ZRSR2, ZSCAN12, C1orf35, ZNF84, ZNRF4, ZP2, ZNF839, ZNF93, APBA1, ZNHIT1

Down-regulated or lower (3):
- APMAP (adipocyte plasma membrane associated protein)
- FTSJ1 (FtsJ RNA 2'-O-methyltransferase 1)
- GABPB1 (GA binding protein transcription factor subunit beta 1)
